Hormone Requires Brg1-Mediated Deposition GSE83785 3
Homo sapiens, Enrichr library RNAseq Automatic GEO Signatures Human

Study: GSE83785
Set type: genes differentially expressed between conditions of a GEO RNA-seq study

Up-regulated or higher (250):
AC005154.7, AC138969.4, ADAMTS13, ADAMTS7, ADAMTSL4, ADCY3, ADCY9, AFG3L1P, AHSA2P, AL589743.1, ALDH1L2, ALS2CL, AMH, ANKRD13B, ANKRD36B, ANO1, ARAP3, ARHGAP30, ARHGAP4, ARHGEF25, ATAD3C, ATP6V1B1, ATP6V1C2, AUTS2, B4GALNT4,
BACE2, BCAN, C9orf78, CA11, CASKIN1, CAVIN1, CCDC144A, CCDC180, CCDC78, CCDC88B, CCL22, CDC42BPG, CEP131, CEP164, CEP170B, CEP250, CEP95, CHD2, CLSTN2, CNTN6, COL11A2, COL18A1, COL27A1, COL5A2, COL6A1,
COL7A1, CPT1B, CROCC, CSAD, CSPG4, CTB-50L17.10, CTSZ, CTTN, CYP4Z1, DCAF16, DCBLD2, DOCK6, DUSP4, EHBP1L1, EME2, ENGASE, ERV3-1, EVC, EVPL, FBF1, FGFR1, FGFR3, FHOD3, FKBP10, FLII,
FLNA, FSCN2, GANAB, GAS6, GIT1, GOLGA2, GOLGA3, GOLGA4, GOLGA8B, GRAMD4, GRIK3, GRIPAP1, HERC2P2, HNRNPH3, HSF4, INF2, KDM2B, KDM6B, KIF1C, KIFC2, KRABD2, KRT15, KTN1, LENG8, LMNTD2,
LPP, LRRC37A4P, LRRC45, LTBP1, LTBP2, LUC7L3, LY6G5B, MAMDC4, MAP4, MC1R, MELTF, MFAP2, MGAT4B, MICAL3, MMP11, MMRN2, MSH5-SAPCD1, MSRB3, MST1, MTA1, MXRA8, MYH7B, MYO15B, MYO5A, MZF1,
NAV1, NBPF11, NEIL1, NES, NFIC, NOLC1, NPIPA1, NPIPA7, NRBP2, NSMF, NSUN5P1, OBSCN, OBSCN-AS1, OGFR, OLFM2, OLFML2A, OSBPL5, PABPC1L, PAMR1, PAQR6, PHRF1, PIEZO1, PILRB, PITPNM3, PITX1,
PKD1, PKD1P6, PLCB3, PLCD3, PLCXD1, PLEKHG4, PLEKHG4B, PLEKHM1P1, PLXNB1, PLXNB3, PNISR, PODXL, PODXL2, PPFIA4, PPP1R1B, PPP1R26, PPP2R3B, PRRT2, PTCHD1, QTRT1, RAB11FIP3, RABL6, RBM6, RECQL4, RNF207,
RP11-106M3.2, RP11-1212A22.1, RP11-1212A22.4, RP11-12A20.4, RP11-184J23.2, RP11-313J2.1, RP11-632K20.7, RP13-104F24.1, RP5-875O13.7, RPAP2, RPS6KA6, RRBP1, S100A1, S100A8, SART1, SBK1, SCIN, SCNN1D, SCRIB, SEC31B, SFI1, SH2B1, SH3BP2, SLC34A3, SPTBN2,
SRPK1, SRRM2, ST3GAL2, STAG3L5P, STARD8, STPG3, SUSD2, SVIL, SYCP2, SYT8, TAS1R3, TBC1D9B, TCOF1, TMEM198B, TNFRSF25, TONSL, TPR, TRIM29, TRIM52, TRIM74, TRIOBP, TTC7B, TTLL3, USP32P1, VCX,
WDR90, WNK2, XPC, YJEFN3, YY2, ZC3H18, ZC3H4, ZDHHC11, ZDHHC8BP, ZNF117, ZNF300, ZNF33B, ZNF354C, ZNF37A, ZNF37BP, ZNF43, ZNF469, ZNF512B, ZNF589, ZNF629, ZNF664, ZNF682, ZNF716, ZNF721, ZNF83

Down-regulated or lower (250):
ABCC11 ABITRAM ACLY ADIPOR1 AGR2 AKIRIN1 ALDH9A1 AMTN ANO10 APMAP APOBEC3B ARF3 ARFIP2 ATP5F1A ATP5F1B ATP5F1C ATP5F1E ATP5MC3 ATP5MJ ATP5PB ATP5PD ATP5PO ATP6V0B ATP6V1D ATXN10
B4GALT3 BCAP31 BEX3 BLVRB BPIFB2 C6orf120 CALM3 CAP1 CAPG CAPZA1 CCNG1 CD63 CDC42 CEACAM6 CERS2 CGRRF1 CHCHD1 CHCHD2 CIB1 CKS1B CLEC12A COA3 COPA COPS5 COPZ1
COX14 COX16 COX4I1 COX6A1 COX7A2 COX7B COX7C COXFA4 CPE CPNE7 CRISP3 CYB5B CYB5R1 DAP3 DERL1 DLST DMAC2 DPM3 DYNLT1 EBP EEF1B2 EFEMP1 EFR3A EI24 EMC3
EMC7 ENTPD3 ERG28 ETFA EXOSC1 FAM3B FASTKD5 FDFT1 FDPS FMOD FUNDC2 GALNT12 GNS GOLM1 GPN1 GSTM3 GTF2H5 GYG1 H1-2 H2AJ H4C8 HAX1 HINT1 HMGCS2 HSBP1
IGBP1 JPT1 KPNA2 LAPTM4A LSM3 LTAP1 LYPD3 MAGED2 MAIP1 MAP2K4 MATN3 MB MDH1 MGST2 MORF4L2 MRPL10 MRPL13 MRPL21 MRPL39 MRPL44 MRPL48 MRPS11 MRPS28 MRPS33 MRPS35
MRPS7 MTARC1 MTCH1 MTRNR2L10 MTRNR2L11 MTRNR2L8 MYL12B NDUFA12 NDUFA9 NDUFB1 NDUFB2 NDUFB3 NDUFB4 NDUFB9 NDUFV2 NEDD8 NPNT NUCB2 PAIP2 PARK7 PDZD11 PEX19 PFDN1 PIP PIP4K2C
POLE3 POLR2K PON3 PPIA PRPS1 PSMA2 PSMA5 PWWP3B RAB32 RBX1 RETSAT RNF103 RNF185 RNF38 RNF4 RNF7 RP11-403F21.4 RPL17-C18orf32 RPL24 RPL34 RPL35A RPL39 RPL41 RPL9 RPN2
RPS12 RPS13 RPS18 RPS27 RPS27A RPS29 RPS3A RTCB RTN2 SAMHD1 SAR1B SARAF SCD SDHAF2 SERF2 SERPINA1 SERPINA11 SERPINA6 SERTAD3 SF3B6 SFXN2 SFXN4 SLC18B1 SLC25A3 SLC25A5
SMARCA1 SMDT1 SMIM22 SNRNP27 SNRPB SNX11 SNX12 SRP14 SRPRB STIMATE STRA13 SUCLG1 SUMO3 SUSD1 SYP TCL1B TEKT5 TFF1 TFF3 TGM3 TIMP1 TMBIM6 TMCO1 TMED3 TMEM106C
TMEM126A TMEM50A TMEM59 TMSB4X TNFSF13 TOMM6 TPRG1L TPT1 TRAPPC2L TRIAP1 TSFM TTC39A TXN2 UAP1 UBL5 UBXN8 UCP2 UQCR10 UQCRQ UXT VDAC2 VDAC3 VMA12 WDR77 YIPF1
